Organism: Homo sapiens
Source: Enrichr library LINCS L1000 Chem Pert
Set type: genes differentially expressed after treatment with a drug or compound
Resource: https://clue.io/

Up-regulated or higher (40):
- ADIRF (adipogenesis regulatory factor)
- ALDH5A1 (aldehyde dehydrogenase 5 family member A1)
- ARMCX2 (armadillo repeat containing X-linked 2)
- ASS1 (argininosuccinate synthase 1)
- BHLHE40 (basic helix-loop-helix family member e40)
- BHLHE41 (basic helix-loop-helix family member e41)
- C6orf62 (chromosome 6 open reading frame 62)
- CAPN2 (calpain 2)
- CD24 (CD24 molecule)
- CDK14 (cyclin dependent kinase 14)
- CHRDL1 (chordin like 1)
- DND1 (DND microRNA-mediated repression inhibitor 1)
- EIF2S3 (eukaryotic translation initiation factor 2 subunit gamma)
- FAS (Fas cell surface death receptor)
- FBLN1 (fibulin 1)
- FHL1 (four and a half LIM domains 1)
- FOLR1 (folate receptor alpha)
- KAZN (kazrin, periplakin interacting protein)
- LARS1 (leucyl-tRNA synthetase 1)
- LHFPL6 (LHFPL tetraspan subfamily member 6)
- LTBP3 (latent transforming growth factor beta binding protein 3)
- LTF (lactotransferrin)
- MDFIC (MyoD family inhibitor domain containing)
- NPDC1 (neural proliferation, differentiation and control 1)
- NPR3 (natriuretic peptide receptor 3)
- PPARG (peroxisome proliferator activated receptor gamma)
- PTN (pleiotrophin)
- RPL27A (ribosomal protein L27a)
- RPL38 (ribosomal protein L38)
- RPS11 (ribosomal protein S11)
- RRAGD (Ras related GTP binding D)
- SEL1L3 (SEL1L family member 3)
- SERPINE2 (serpin family E member 2)
- SLC4A4 (solute carrier family 4 member 4)
- SYNE2 (spectrin repeat containing nuclear envelope protein 2)
- TMEM47 (transmembrane protein 47)
- VCAN (versican)
- YWHAE (tyrosine 3-monooxygenase/tryptophan 5-monooxygenase activation protein epsilon)
- ZKSCAN1 (zinc finger with KRAB and SCAN domains 1)
- ZMAT3 (zinc finger matrin-type 3)

Down-regulated or lower (65):
TMPO, KRT6B, HSPA2, LY6D, ZNF750, CEACAM6, SGK1, S100A14, KLK5, EMP1, TUBA4A, KRT6A, CEMIP, KRT5, PCP4, TUBA1A, IGFBP6, GRAMD1C, TUBB6, LYPD3, CST6, CRABP2, ECM1, KLF9, KRT14,
TGFBI, GATA3, CST3, CEACAM5, IFI27, GNAS, FNBP1L, H1-0, DKK1, MAFF, S100A7, ANXA1, CD40, RNF130, SPRR1B, SMAD3, TLE4, CALML5, JADE2, ZBTB16, AZGP1, CST1, CDC25B, S100A8, KRT81,
PKP1, SERPINB2, TM4SF1, PSRC1, MMP12, BACE2, SERPINB5, LORICRIN, FXYD3, TACSTD2, APLP2, TACC2, ZFP36L2, FLG, CALML3

Gene set: LJP006 LNCAP 3H-THZ-2-98-01-10
